Gene list: etidronic acid-2985
Species: Homo sapiens
Database: Harmonizome dataset CMAP Signatures of Differentially Expressed Genes for Small Molecules
Set type: small molecule perturbation
Association: gene-small molecule associations by differential expression of gene following small molecule perturbation
Measurement: gene expression by microarray

Increased expression (100):
- ABAT (4-aminobutyrate aminotransferase)
- ADIRF (adipogenesis regulatory factor)
- AFF3 (ALF transcription elongation factor 3)
- AMPH (amphiphysin)
- APLP2 (amyloid beta precursor like protein 2)
- APOBEC2 (apolipoprotein B mRNA editing enzyme catalytic subunit 2)
- ATP2B3 (ATPase plasma membrane Ca2+ transporting 3)
- AURKA (aurora kinase A)
- BCL2L1 (BCL2 like 1)
- BMP6 (bone morphogenetic protein 6)
- C4BPA (complement component 4 binding protein alpha)
- CALD1 (caldesmon 1)
- CCL18 (C-C motif chemokine ligand 18)
- CCN6 (cellular communication network factor 6)
- CD58 (CD58 molecule)
- CD7 (CD7 molecule)
- CEACAM7 (CEA cell adhesion molecule 7)
- CFHR4 (complement factor H related 4)
- CHMP6 (charged multivesicular body protein 6)
- CHN2 (chimerin 2)
- CLIP4 (CAP-Gly domain containing linker protein family member 4)
- CSH2 (chorionic somatomammotropin hormone 2)
- CSNK1G1 (casein kinase 1 gamma 1)
- CUL3 (cullin 3)
- CYP2B7P (cytochrome P450 family 2 subfamily B member 7, pseudogene)
- DGCR8 (DGCR8 microprocessor complex subunit)
- EGOT (eosinophil granule ontogeny transcript)
- EN1 (engrailed homeobox 1)
- EPB41L1 (erythrocyte membrane protein band 4.1 like 1)
- ERN1 (endoplasmic reticulum to nucleus signaling 1)
- ETV2 (ETS variant transcription factor 2)
- FLRT2 (fibronectin leucine rich transmembrane protein 2)
- FLT1 (fms related receptor tyrosine kinase 1)
- FMO5 (flavin containing dimethylaniline monoxygenase 5)
- FSD1 (fibronectin type III and SPRY domain containing 1)
- GAD1 (glutamate decarboxylase 1)
- GTPBP1 (GTP binding protein 1)
- GZMM (granzyme M)
- HLA-DPA1 (major histocompatibility complex, class II, DP alpha 1)
- HOXB1 (homeobox B1)
- IGF2BP3 (insulin like growth factor 2 mRNA binding protein 3)
- IL19 (interleukin 19)
- INCENP (inner centromere protein)
- KALRN (kalirin RhoGEF kinase)
- LLPH (LLP homolog, long-term synaptic facilitation factor)
- LPAR1 (lysophosphatidic acid receptor 1)
- MERTK (MER proto-oncogene, tyrosine kinase)
- MFAP3L (microfibril associated protein 3 like)
- MUC1 (mucin 1, cell surface associated)
- NCOR2 (nuclear receptor corepressor 2)
- NMT1 (N-myristoyltransferase 1)
- NRCAM (neuronal cell adhesion molecule)
- OCM2 (oncomodulin 2)
- ONECUT2 (one cut homeobox 2)
- OR2H2 (olfactory receptor family 2 subfamily H member 2)
- ORAI2 (ORAI calcium release-activated calcium modulator 2)
- PBX2 (PBX homeobox 2)
- PDE4D (phosphodiesterase 4D)
- PDE4DIP (phosphodiesterase 4D interacting protein)
- PDE8B (phosphodiesterase 8B)
- PODXL2 (podocalyxin like 2)
- POLDIP3 (DNA polymerase delta interacting protein 3)
- POU2F2 (POU class 2 homeobox 2)
- POU5F1B (POU class 5 homeobox 1B)
- PPP1R3A (protein phosphatase 1 regulatory subunit 3A)
- PPP2CB (protein phosphatase 2 catalytic subunit beta)
- PRLR (prolactin receptor)
- PSG11 (pregnancy specific beta-1-glycoprotein 11)
- PTGIR (prostaglandin I2 receptor)
- RALGAPA1 (Ral GTPase activating protein catalytic subunit alpha 1)
- RAP1GAP (RAP1 GTPase activating protein)
- RAP2B (RAP2B, member of RAS oncogene family)
- RAPGEF1 (Rap guanine nucleotide exchange factor 1)
- REM1 (RRAD and GEM like GTPase 1)
- RHBDF2 (rhomboid 5 homolog 2)
- RIF1 (replication timing regulatory factor 1)
- RNGTT (RNA guanylyltransferase and 5'-phosphatase)
- RPL7 (ribosomal protein L7)
- SEMG2 (semenogelin 2)
- SH2D1A (SH2 domain containing 1A)
- SIGLEC7 (sialic acid binding Ig like lectin 7)
- SLC12A8 (solute carrier family 12 member 8)
- SLC5A1 (solute carrier family 5 member 1)
- SLC5A2 (solute carrier family 5 member 2)
- SLC7A8 (solute carrier family 7 member 8)
- SNTB2 (syntrophin beta 2)
- SPON1 (spondin 1)
- SSPN (sarcospan)
- ST3GAL4 (ST3 beta-galactoside alpha-2,3-sialyltransferase 4)
- STOML1 (stomatin like 1)
- SULT1C2 (sulfotransferase family 1C member 2)
- TECPR2 (tectonin beta-propeller repeat containing 2)
- TEX13A (testis expressed 13A)
- TEX41 (testis expressed 41)
- TMEM144 (transmembrane protein 144)
- TMLHE (trimethyllysine hydroxylase, epsilon)
- TNPO2 (transportin 2)
- TRIM14 (tripartite motif containing 14)
- UGT2B17 (UDP glucuronosyltransferase family 2 member B17)
- ZNF473 (zinc finger protein 473)

Decreased expression (98):
CELP, CCDC85C, SLC10A3, HOXA5, CLCF1, CACNB4, C8A, KLK11, C1orf159, LYPLA2P1, ZNF280A, PLA2G3, FBXL2, SLITRK5, NACA2, SCRT1, TNNT1, PLPPR1, SCN5A, RAC3, ZNF747, RWDD2A, GTF2A1, IFIT1, PRR7,
CNN1, FHOD1, KHDRBS2, PYGB, EEF1A2, JAM3, PLCB3, CTAGE9, GPR35, SMR3A, MBL1P, ZDHHC14, LINC00260, SLC44A1, ZNF10, JMJD4, HYAL2, ETV4, COPG2IT1, GRIP2, SH3GLB2, CABP2, USP36, PARP11, MAGEH1,
ZNF322P1, H1-3, NPFFR1, CA5BP1, SNAI1, KDM8, ZC3H12A, FBXO40, CRISPLD2, ETAA1, TFAP4, HOXC10, IFIT2, CNPY4, JHY, TCHH, PCBP4, NAALAD2, LTA, PRO2964, DZANK1, ALDH2, IFT54, CARD9, CLCN6,
PPFIA4, PTDSS2, ABCG2, ZNF385D, SFRP5, SYNDIG1, PRDM12, CDKL1, ZCWPW1, ACP6, TPSB2, VILL, PAK1, BTF3P11, PLEKHS1, GBP2, TFDP3, CBY1, AHDC1, ZNF675, TESPA1, RFPL1S, CCDC71
